# CRCGN016_MCF10A.TP53.M_24H:P10

Organism: Homo sapiens
Source: Harmonizome dataset Carcinogenome Chemical Perturbation Carcinogenicity Signatures
Set type: small molecule perturbation
Association: gene-small molecule perturbation associations by differential expression of gene following small molecule perturbation
Measurement: gene expression by L1000 assay

leucomalachite green 98.86 um perturbation at 24 h in MCF10A.TP53.M (Carcinogenome)

Increased expression (1000):
CXCL2, PTGS2, MTHFD2, TXNRD1, PCK2, CCNA1, GLRX, P4HA2, NUCB2, DDX10, HMOX1, GFPT1, CTSL, DNAJB2, SLC7A11, FYN, CHIC2, SLC1A4, CXCL3, LOC128125814, GRB10, HYOU1, ARHGEF2, SQSTM1, CARS1,
TRIB1, WIF1, CHAC1, AARS1, PMAIP1, DNAJB9, AGR2, UGDH, CCDC92, LARP6, RELB, ALAS1, SLC35B1, TES, VSIG2, RAP1GAP, IL1B, XPOT, IGF2R, ATF6, IL1A, EDEM1, ANO1, SLC30A1, WFS1,
ST3GAL1, DYRK3, SERPINB8, POLD4, SLC3A2, ABCG1, FOXO4, WARS1, NIT1, CDPF1, SH2D2A, CADM1, MAP1LC3B, SLC35A1, CCPG1, PPP1R13B, LYPLA1-TCEA1, ANKRD11, HERPUD1, GRIN2C, SLC6A9, TERF2IP, INHBE, FICD, STC2,
DHRS7, ALOXE3, UFM1, BRAF, SLC2A10, STAP2, RNF103, PDGFA, CEBPG, SLC33A1, SYNGAP1, NRBF2, LPGAT1, HSPA5, ASNS, CXCL8, WIPI1, IL6, AKAP17A, FHL2, TRIB3, LRP10, CYP39A1, ELF5, ADGRG1,
CYB5R2, GARS1, MAP1B, EGR3, TPBG, TSC1, YIPF1, ITGA2, B4GALT4, ATF3, NUPR1, PKIG, ETNPPL, KIF3B, NRCAM, CXCL5, ARMCX3, SEC63, TRPA1, PSEN1, SEL1L3, TXLNA, CSRNP2, TULP4, ZFP69B,
SARS1, PGR, RAB11FIP2, STX1A, ULBP1, TF, CANT1, MAN2A1, SMR3A, SEL1L, ZC2HC1C, SCCPDH, NCK2, MARCHF3, NBPF3, TGIF1, NARS1, DNAJC3, TMC7, BAMBI, SMR3B, MAP3K20, MINDY1, GTPBP2, TFF3,
IKBKE, GCLM, CYP24A1, IER3, TMEM39A, PIPOX, KDM6B, BEST1, SETX, ODR4, MORN1, IFRD1, GPT, SLC20A2, F7, CASK, TG, PLAUR, NIBAN1, GJC2, CST4, AFF4, PRAF2, RPS6KA2, CACFD1,
PTHLH, IL19, OPRPN, SIL1, DNAJC10, PRKACG, BDKRB2, HBEGF, PADI2, TTC17, IDUA, ADARB2, HGSNAT, CNMD, EEIG1, UGGT2, EGR1, CLCN4, DNAJC1, APH1B, ZC3H12A, HSD17B3, POLI, GPX2, TFF1,
CAPRIN2, RAB29, MOSPD2, LIF, NMRK1, DLGAP4, HDAC11, IL36RN, GLG1, NPPA, TBPL1, MAP4K4, TMEM260, GABARAPL1, KCNK10, HSPA13, LCE2B, CA6, TCP11, SERINC1, MAP7, SOCS2, H1-0, P2RX4, GOLGB1,
PSAT1, TM9SF3, IQCB1, KCNJ9, DGKG, TFE3, TUBA8, CSGALNACT2, RAB3GAP1, HMGCL, LIN7A, OSGIN1, TMED5, PAPPA2, MSX2, RAB8B, SYT1, CYP4F11, KIFC3, VRTN, MOBP, PPP2R5A, CREB5, PGPEP1, KDM5A,
PIGK, PLCB1, INPP5J, ABCA2, DYNC1LI2, ENTREP1, GK, ABCA12, SHTN1, ROPN1B, KIF13B, CEMIP2, OR10H3, CCS, IQSEC2, OSGIN2, GAA, GCC1, SLC6A11, CAMTA2, SLC39A14, VPS9D1, IL20RA, SHCBP1L, FNDC3B,
SLC35D2, OLAH, UBQLN3, PRELID3A, VCY1B, ADO, PLCB4, BMP6, CD55, SARAF, UGGT1, C6orf89, ELAVL3, AMIGO2, CST2, NTRK2, EFCAB6, SCFD1, AKTIP, CTPS2, HGD, PRSS23, IFT88, ZNF281, LGMN,
IDE, SEMA4F, KLHDC4, UBQLN2, CEBPD, TEX14, ARL4D, EREG, CDK17, OPLAH, TNP1, SOX30, APLNR, CAPN6, FUT5, STAMBP, SLC1A2, MYRIP, DTNA, NHLH1, TRANK1, DAO, MFAP3L, DMRT1, CETN1,
GALC, KIAA1614, ZCCHC8, DGKE, KRT9, SEPTIN4, SEC31B, ATXN1, GBA1, KCNQ4, SMOX, ISG20, SLC35G2, IL3RA, IST1, ZNF516, NXPE4, SUPT3H, MMP1, KDM7A, VLDLR, PAPPA, GNB5, IRS1, NR1I2,
ANXA10, PCYT1B, CRISP2, DNAI4, SPATA2L, RNF122, PHGDH, TPO, ADGRD2, RNF32, RBMY1J, KMT5B, STX5, VPS11, IL36G, SMPD3, SYNE3, NDEL1, HPCAL4, GNA14, LOC124906748, TRIP4, AKAP3, TRPV4, SRP19,
PLAAT3, OTUB2, MEF2B, IFNA7, GALNT10, TMEM156, APOBEC3F, PRRG1, ATG2B, OXCT2, HSP90B1, ANKRD37, HAL, SLC67A1, SUCO, SAGE1, AKAP4, PROZ, PLEKHB1, BCL2L10, IL37, STX8, CST1, AGA, PTPRD,
PKP1, HYI, ATP2B1, CD5, FKBP6, PDCD1LG2, ACVR1, PDE1C, IL1RAPL1, TRIM2, ACRV1, DDX4, PHKG2, IGFBP3, AMN, TJP1, PTPRG, STON1-GTF2A1L, TCN1, SLC27A6, SEMA6B, F9, ECE1, CDSN, DNASE2B,
TUFT1, STAM2, TGM5, ADAM2, PPARGC1A, STRN, CES3, NOS1AP, TRADD, PHF20L1, TM9SF2, ARID3A, IL22, PGK2, ATP9A, CSF3R, GMPPA, TNFSF11, ALDH2, HBA1, OR7A17, CD3E, SHC2, KRT83, NFE2L1,
CNTN2, SNAPC2, WNT11, HMGA2, PANX1, PFKFB4, VGLL4, FBN2, ANXA5, AMHR2, COLQ, ATF4, TCHH, CYLD, SPSB1, ENPP1, PGBD5, CSRNP3, LPAR4, DNAJC12, PLPP2, COLGALT2, CPEB3, ANKRD12, HHIPL2,
ZNF419, G0S2, GOLGA1, KCNG2, MOG, MCF2L, GABRB1, TTLL7, TRIP12, TGFA, ALOX12B, PJA2, CALCOCO2, TSBP1, LDHAL6B, CEACAM4, NCSTN, LMX1B, ULBP2, OR1E2, PRM2, CFAP73, TTBK2, S1PR2, LCK,
FST, ABHD8, CPLANE2, RAB4B, AOC2, DGKD, BPNT1, EPB41L4B, TRAM2, PSG5, PHF21A, NRIP2, SLC35F6, SLC35F5, ODAD2, SGPP2, HTN1, FOXA2, ADAMTS6, GLIPR1, UNKL, KIZ, TNS4, TLR6, ADAM17,
WASHC4, SLC38A1, PCDHA10, CNTNAP1, TMEM50A, ACSS3, FAM169A, HAO1, RAB11FIP5, CYP27B1, CCDC170, IGF2BP3, IGF2BP2, SHMT2, NPY5R, CEP164, SCRN1, KCNJ10, TIPARP, PBXIP1, NKX2-1, CYP26A1, PDCD1, BAZ2B, DECR1,
SMCP, PTPN21, VSTM4, ZNF235, KCMF1, KCNK1, SLC26A1, LHPP, ENTHD1, OPRK1, STAT4, KRCC1, LAMC2, KDM4D, USP47, CDK5R1, CYLC2, TP53TG5, POC1B-GALNT4, NYX, CABP5, PAIP2B, PRH1-TAS2R14, FGF1, IFT20,
CLDN14, PLSCR4, LPO, RASGRP3, BSDC1, GADD45A, SIRT1, PNMA3, LGALS8, ENTPD7, TMEM47, PSD3, AFM, CDH9, PRDM14, RGS6, HS3ST3B1, CCDC88A, ITGAV, MAG, ARHGAP26, GPR63, KDM4A, CHRNA2, IL11,
CCNJL, PLIN2, STIM1, CSRP1, LONP2, PGM3, PROS1, LAX1, CYSLTR2, ZNF23, SERINC3, JHY, ADGRG3, PLA2R1, KIF5A, MKNK1, CCDC7, GPR37, MS4A5, CBLN1, VAMP4, ACSBG2, DNAAF11, ATP9B, OR1E1,
UNC5B, KLC3, ADCY10, TP53BP2, ACAP2, TCP10L, SERP1, PEX19, GOLGA8N, MAT1A, POM121L2, TMOD2, HAO2, CCT8L2, RBKS, SPRING1, CHRM2, ADAM8, UPP1, PLA2G4B, SLC35A3, KLF13, PTPN1, ERBIN, ANKS1B,
CNTNAP3B, LOC128031832, DUSP8, PIWIL1, DIO3, GPC1, DENND4A, HYAL4, SYNJ2, FOLH1, AQP5, LOXL1, CDKN1B, EVA1B, CHRNA10, PRKACB, UBASH3A, DKK3, STT3A, PPP4R4, ZFR2, PDIA4, IZUMO4, ANKRD7, DST,
BCAS4, ARMCX6, NEU2, CPNE2, SECISBP2, FOS, OTC, EPHA4, C4BPB, RIOK2, PEX13, FGA, PLEKHF1, TBC1D31, GRAP2, SYCP1, B3GAT1, TSGA10, RASSF2, PPP1R16B, ARCN1, PDE6G, SLC12A6, EIF5A2, VEGFA,
NOD2, ABCB6, COL5A2, CIRBP, WNT10B, CCL16, SPANXB1, C8A, UBA6, MANBA, GDPD2, CLUL1, SERPINA3, ITSN2, LPXN, FBLN2, ATG13, CDK19, STAG3, ZNF780A, FNDC8, CCDC28A, SERPINB7, EFEMP2, KLHL21,
SIK3, SLC12A2, COLEC10, TMEM144, ZC3H11B, ANKRA2, CBARP, SHH, TM6SF1, PLSCR2, STXBP5L, ENOX1, OVOL1, MICAL2, TSPAN5, RMC1, PCDHB8, R3HCC1L, TPK1, CEMIP, SLC5A2, ELL2, ATF7IP2, TEX28, PCDH8,
SYNGR4, RAPSN, DUX4, AGPAT4, RRAGC, AKR1D1, MBD5, HCN2, HLCS, STXBP1, ACSM5, CREB3L2, ZXDA, HPD, DNAJA4, RNF13, MYO6, TREX2, BRDT, ASB7, P2RX3, DOCK5, DRC9, SLCO3A1, RCAN1,
USP36, ZNF222, LIPC, MTUS2, TECPR2, RBP3, SEMA4A, UFC1, ADH1A, FAM114A1, KLHL35, HPSE2, ALDH1L1, SHC1, CAP1, RAPGEF2, OR1D2, IQGAP2, PYHIN1, PTX3, S100A12, FKBP14, SLC22A3, CYP19A1, TMEM40,
USP6NL, ABCC1, FUT1, NAP1L2, TSPY2, HSPBAP1, CDK5RAP2, PGLYRP4, HSD17B2, B3GALT5, VEGFD, FAT1, CLDND1, NR0B1, EIF1, AP5Z1, ZRSR2, ZNRF4, CCDC57, GPR176, TMPRSS5, HIVEP1, AGAP2, ZCWPW1, SEPHS2,
CCNP, OXTR, MANF, DNASE1L2, GABRA6, SLC25A31, TNFRSF10D, CNGA1, PSG2, FNDC3A, PLOD2, TULP2, SPATA7, MAPK8, CHRM3, CSGALNACT1, ZNF205, CARD14, KCNA2, MROH9, GJB4, MYH13, CTBS, PRRG3, CLIP1,
TTC21B, SPAG1, PRSS16, GCM1, NUP58, SPATA31C1, CATSPERZ, RGS16, LMBR1L, USP2, DUSP14, TMEM242, CCDC177, ITPR2, STXBP2, HOXA3, POF1B, UBE2L6, KRT86, HAX1, SSTR3, CSF2, NEUROG3, APMAP, LMO4,
P2RY1, PLA2G4C, DPYSL4, CTNND2, KCNA10, INPPL1, TBL1X, TRIP11, MAGEC3, TBL2, KCNK7, ATP7B, VEGFC, FOXG1, PRND, SMG7, KRT33B, SLC13A3, F5, TSKS, MAP6D1, EGR4, KCNH4, CLTCL1, GDF10,
PAMR1, ACR, ARPP21, TNIK, SOX9, STRA6, LRCH1, PDHA2, PKP2, WRNIP1, ETS1, RBP4, NGF, RPS6KC1, CCL20, SPDEF, PSPN, PDZD7, ATP8B3, FGB, GRM3, RIPPLY3, TOX3, SLC4A4, DYNLT3,
PLCH2, TRPV5, BICRAL, RAPGEF6, BEGAIN, KCNJ6, ABCG4, ARSA, CATSPERB, PHF8, SLC34A1, GPR22, ADRB3, FAM222B, PAQR6, LRAT, CLBA1, ASGR2, WBP4, PCDHGB5, CAB39L, NFE2L2, ITIH4, LTK, HTN3,
PSG6, TCEAL2, EIF4EBP1, PEDS1, SLC2A2, GNGT2, CDC73, KPLCE, CYP2W1, ENTPD4, NGB, GFAP, ATP4B, NECTIN3, CEP63, RTCA, CSF3, MID2, ITGA9, RUSC2, CDH20, SLCO1B3, VPS13B, ZNF835, DRP2,
PDE1B, MSI1, DNAJB14, NAB2, PLCB2, MAPK8IP3, TRPM4, NALF2, SPIB, CNTNAP2, ZNF654, INSL4, NEUROD2, PHYH, GRPR, SYT13, SLC16A8, IER2, INSL6, STK10, SPATA1, FPGT-TNNI3K, MAFG, ACTR8, SLCO1A2

Decreased expression (1000):
PCNA, S100A4, MSMO1, MCM3, UQCR10, FDFT1, CD320, HSPB1, CDC45, POLE2, SH3D19, NUP85, PAFAH1B3, DCK, HMGCS1, ASF1B, TRAP1, NSDHL, MYBL2, AURKB, OAT, BZW2, CDK4, HSD17B11, MRPS2,
STMN1, GINS2, INSIG1, FEN1, MCM6, CCNB2, CENPM, BIRC5, HADH, C1QBP, TMEM109, CCNA2, HMGCR, CDK1, TK1, HDAC2, KIF20A, MRPL12, TARBP1, NUSAP1, PGAM4, TCTA, SUV39H1, PARP1, UBR7,
CDC20, RFC2, RPA3, COG7, MCM7, NHP2, OIP5, IDI1, KIF18B, UBE2C, MCM10, MRPS16, LSM2, LSM4, POLR2H, TUBA1B, MAD2L1, TSPAN6, POLR2F, TRIP13, GINS1, POLA2, MCM5, BID, FOXM1,
HAT1, CDT1, NDUFA7, SNRPD3, SDHB, PLK1, DHFR, MYC, PCLAF, STOML2, DHCR24, DTYMK, MCM4, TKT, RRM2, TOMM22, DUT, CYP51A1, ELOVL6, DNMT1, GINS3, BCS1L, SIGMAR1, PSMG1, TUBA1C,
GTF2A2, CDCA3, CD81, POLD1, PGM1, NME1, MRPL16, TOP2A, NLRP2B, NDUFB6, TUBA4A, XRCC6, POLR2L, DTL, KIF11, DSCC1, DHCR7, C2CD5, SLC25A10, ERCC6L, RUVBL2, CYCS, PPM1G, CISD1, SNRNP25,
ACOD1, IMPDH2, CHAF1A, SPC25, MRPS7, TUBA1A, GPD1L, PRPF4, SNRPA, POLR3K, NDUFS3, NCAPD2, RUVBL1, RFC3, ACLY, PSME1, CDC7, DDTL, TUBG1, HSPE1, NCAPH, RAD51AP1, ADI1, CENPX, CENPU,
BACE2, NCAPD3, SNRPF, CCDC86, ALDOC, TMEM97, SLC25A1, HIRIP3, NOP16, ETFB, RFC4, CBX3, NUP93, DSN1, MRPL17, NDUFB7, MRPL34, DDX39A, NUP62, LSM3, DLGAP5, CD58, CDK2, CCND3, DFFB,
SMARCD2, G3BP1, CS, GRWD1, EXOSC4, CENPA, NME4, GEMIN6, TTLL12, TMEM106C, HYAL2, SCD, SLC25A5, RAD54L, PRMT1, SLC37A4, CHAF1B, RACGAP1, PFN1, PSRC1, POLR1A, LSM7, SQLE, NAT10, PFKM,
GPS1, UNG, SNRPG, KDM1A, H2AC25, COX7B, PBK, LAS1L, MCAT, SESN1, ATP5MC3, ZWINT, TMPO, PDSS1, FANCI, KIF15, UBAC1, NOC2L, FABP5, SREBF2, CLNS1A, AHCY, RBX1, YKT6, ACYP1,
VRK1, SOAT2, SYNE2, PWP2, TOMM6, LRIG1, ATRIP, NELFCD, MRTO4, IARS2, PHB2, NEIL3, DEK, TCEA2, CCNB1, SNU13, PGRMC1, SNRPD2, GYS1, CCNF, SRSF2, LAPTM4B, AP2M1, LGALS3BP, FASTKD3,
PFAS, MRPL4, AUNIP, PPP2R1A, TRIM39-RPP21, KIF4A, CDC6, TRIM28, POP7, MSH2, KIFC1, NIPSNAP1, RFC5, CDCA8, SNRPC, SPPL2A, PUF60, GMNN, TSPAN3, DCTPP1, MMS19, HAUS7, RRM1, GEMIN4, ACACA,
CETN2, PCNT, DEAF1, FANCG, PAGR1, CCT7, SF3B3, TMEM14A, CHCHD2, COA3, CENPS-CORT, NUDT1, LSM6, UXT, MTHFD1, TUFM, MYCBP, PCBD1, PMPCA, EXOSC5, AKR7A2, ITGB3BP, PAXIP1, NCAPG, CLUH,
DNAJC9, CCT6A, MIS18A, ATP5PF, YEATS4, DNPH1, CPNE3, COX16, CCT8, WDR3, HSD17B10, NSMCE4A, NASP, NOL11, ATP5MC1, ADSL, QARS1, FBL, BAG3, SLC25A11, ATP5PO, ORC6, NCAPG2, MRPL3, PSMD8,
ATAD2, GLO1, TIMM10, CDCA4, SIVA1, UBE2G2, RUSC1, NDUFA8, TIMELESS, EXO1, BRCA1, ELP5, UBE2M, PPRC1, MRPL11, SNRPB, PITPNB, RPL26L1, AKT1, ELAC2, FXN, NUP205, RTL10, NUP107, POLA1,
UQCRC2, ABCE1, DONSON, NAA10, NTHL1, MRPL23, TEAD4, DBF4, XPNPEP1, PRPF31, LINC02762, NDUFA3, GALNT14, NPM3, PA2G4, RBMX, ZNF274, COX5B, GET3, CYP4B1, DERA, SDHAF3, PPA1, MVD, GADD45GIP1,
CTNNAL1, PYDC1, HMGB3, GATD3, POLE3, ABT1, ABHD11, WDR76, SNRPA1, IFRD2, SPON1, PRR15L, MDH1, MEN1, FBXO5, THEM6, DNAJB1, TUBGCP4, MRPS27, HNRNPAB, DCLRE1B, RBM14-RBM4, GDE1, ALDH7A1, PRPF38B,
HDHD5, PSMB3, PALB2, MELK, RGS2, ARPC1A, CDKN3, CCDC51, APEH, NT5DC2, HJURP, G6PC3, BCL7C, ATP5F1D, RPIA, SLC25A46, BCKDK, TMEM160, PPIH, RGS1, PHB1, TSEN34, MLST8, TMEM14B, PRPF19,
RPUSD2, IFIT1, ACSL3, FN3KRP, DNM1, PRKDC, MKI67, IRAK1, FAAP100, SNRPE, TIMM23, TCOF1, SAMM50, TACC3, MICA, UQCRC1, SCARB1, PRC1, TROAP, SHMT1, TPX2, GEMIN2, TUBB, PSMA2, SLIRP,
EMC8, DDX49, TMEM187, NXT1, WDR83OS, TMEM177, SRSF3, RPL14, PSMC4, PIMREG, HEATR3, DHRS11, SRMS, MRPL39, RACK1, ENTR1, MAPKAPK3, AP2S1, PNPO, CAV2, HNRNPF, CCT5, STX10, CHMP6, CSE1L,
IFI44, EIF4A3, RLIG1, HMGN4, SNRNP40, HSD17B7, ADISSP, HACD3, RMI1, CKS2, ERI3, RPS11, GTSE1, FARSA, PYCR3, SKIC8, TSEN2, TFDP1, ANAPC1, GALP, UBE2L3, MEIS1, FKBP5, CDC25A, LSM5,
RPL29, COX6B1, YWHAH, S100A14, MRPL37, CLN6, TXN2, CHEK1, LDLR, DCTN3, DAG1, GAR1, COLGALT1, NPLOC4, UFD1, PAK1IP1, SLBP, PSME3, TOMM40, COQ2, UBL5, MED28, UQCRFS1, TIPIN, CYREN,
SLC29A2, KRT13, RPL27A, CSK, TTK, LMBR1, ARF5, CDC25C, ATP6V0B, SDHA, SLC3A1, DNAAF5, NCKAP1, TATDN2, FUS, NOP56, RNASEH2A, POLR2K, HMG20B, GSTP1, CAMK2G, PSMA4, DNAAF2, MRPS34, HMGB2,
PPP1R14B, ZBED8, WDR77, CCT2, VBP1, RPP40, E2F8, B4GAT1, NDUFA6, TMX1, HSPBP1, MRPS18B, LAGE3, COA4, IPO4, HERC6, TTI1, NDUFA1, RPLP2, HNRNPM, YARS2, SMARCA4, WDR12, ANXA11, NME2,
RPL38, GLRX5, CA9, RPL32, EEF1B2, DUS1L, HACL2, AP4M1, ECSIT, DNAJA1, CHORDC1, CENPI, ATP5ME, XPO1, HCFC1R1, LY6E, ELAVL1, HNRNPR, GSTT2B, CENPN, THOP1, HPS6, CNN3, CKLF-CMTM1, HMGN2,
TIMM13, ZNF318, PES1, MDH2, SSRP1, DNM1L, BUB1B, WBP11, NDUFAB1, RPL10A, OXLD1, RPS10, PXMP4, ILF3, DKC1, COG2, DNTTIP2, HELLS, UBAP2L, RPS18, CD44, HSPA8, AURKA, HMGN1, FAM216A,
EIF3K, HOXA5, PCYT2, EEF1A1, MAIP1, MRPS17, FIBP, POLE, SDHD, NDC1, TIMP3, FIS1, DDB2, TRIP10, GART, CAV1, PYGL, TMEM11, EEF1E1, DPM3, RPS3A, RPLP1, POLD2, NLE1, MDC1,
TAX1BP3, NDUFS6, PSMA6, NPM1, TIMM8B, DHX15, HOXB2, SETMAR, MTPAP, RPL41, LBR, ITGAE, CDK7, ERI2, HTRA2, DHX30, NOLC1, RPL23A, RTCB, THOC7, FIRRM, SHROOM2, ANP32A, BARD1, LRRC47,
ESPL1, CLPP, MRPL58, ARL10, RPS21, SS18L2, COX8A, THAP4, RANBP1, SNX10, GNPDA1, DCXR, NDUFS1, IDH3B, RRS1, RYK, NUP37, EXOSC9, COQ3, ERG28, ASPM, GRPEL1, NPY, RPL27, SMARCB1,
TRMT112, PAICS, OSGEPL1, RPL18, FRG1, NUTF2, VARS1, GCAT, POP5, PNKP, CEBPZ, GUCY1B1, FAU, TSPO, SIGLEC15, NDRG3, NUDT15, RPL12, SUMO4, MAP3K6, RBM42, USP39, BANF1, SOD1, CDC37,
SRSF7, EIF3I, SLC43A3, GTF2IRD1, UBA2, ACO2, RNPS1, CDC23, WDR74, ADIPOR2, RPS2, CDC42EP4, PTTG1, OAS3, EXOSC2, KXD1, NAPSA, KIF23, DNAJC15, AAMP, IDH3G, TRMT5, KAT2A, PDHB, DPH2,
SEM1, PSMA3, PPIA, GFUS, PSMB6, CKS1B, MRPL40, POLR2I, PRDX4, HMMR, HTD2, CIAPIN1, TM7SF3, WDCP, UBAP2, MRPL33, SUZ12, LYRM2, RPS24, SSBP1, KLHDC3, ASB13, ATP6V1F, WRAP53, DARS2,
CTRB1, DHX8, TSC22D3, RTF1, RPS9, JPT1, TRAPPC3, CCNE2, POLK, RPL13A, APEX1, NCLN, NDUFA13, NABP2, FXYD6-FXYD2, TSPAN14, RFXANK, WDR18, RPS27, SCAP, SMNDC1, SMC4, PRR3, ATOX1, CTNND1,
MRPS35, TUBB4B, HSPD1, SZRD1, INTS14, EIF3B, TRMT2A, TTI2, HIKESHI, NDUFB3, ATP5F1C, RPL7A, KRT4, DEXI, RPL17-C18orf32, VANGL1, NUP160, SRRD, POLR2E, EIPR1, RPAP1, DCUN1D1, BTBD1, DDB1, MCMBP,
XPNPEP3, FBXO34, RPLP0, DEF8, CYBRD1, HPRT1, TECR, QTRT1, SREBF1, NDUFC1, ENY2, CRNN, NIF3L1, ILF2, SAC3D1, CRABP2, BOLA2B, IMMT, ATP5MF, MECR, CARHSP1, RPL18A, MRPL20, RECQL4, RMDN3,
RCC1, NUP54, TNNT1, EIF3D, ESD, KRT15, FAM32A, IFITM3, S100A9, MRPS11, DDX50, NDUFS8, SUPT16H, GUK1, RAN, UQCRH, VEGFB, MAGI1, RPS4X, CIAO1, PRPF8, HMGB1, CENPB, NOP10, AGPAT1,
EIF4E, CUEDC2, RNPEP, HSD17B12, POLR1E, TMX2, RPL9, FABP6, NELFB, NUP43, ZNF207, RPL36A, INTS13, DDX11, TSPAN4, KIF20B, KCNJ8, TDP1, RPL36, APH1A, NPR2, RAD51, ZNF813, SPIN2B, CDC25B,
LAMTOR5, MRPS15, LDHB, TEDC2, IMP4, STIL, CLTB, HARS1, FKBP1A, VTA1, DGCR6L, EMP2, XRCC5, RANGAP1, MEMO1, GP2, ZWILCH, GSTO1, LSM12, NMU, MRS2, ASCC2, BCAP31, PARPBP, NUP133,
RPS17, DDX46, TFB2M, FJX1, PANK4, SINHCAF, PRCC, ATP5F1B, WDHD1, NUDT21, ENTREP3, NPC2, TBC1D10C, ARPP19, PCYOX1L, ENOPH1, PDCD6, PIK3R4, ITGB1BP1, DDX19A, ZMYM1, SUMO2, TMT1A, DPM2, EHMT2,
ERH, SHPK, ATP6V1E1, RRP1B, LOC102724594, RBL1, RNF167, HDAC3, PDK4, RPS15A, IPO7, INTS9, URGCP, ZFYVE21, FPGS, BORCS8, IFIT5, ATP5PB, TMSB10, PSME2, ENO1, MPDU1, RSRC1, KNTC1, OGDH,
MRPL19, MYBBP1A, CAPRIN1, WDR70, MRPL35, TRMT61B, HNRNPA2B1, TFAM, MEA1, NADK, ABCC4, RBBP4, LYSET, B4GALT5, ARHGAP11A, CNNM3, POTEF, THAP12, SMARCD3, APIP, MCRS1, NDUFAF3, MVK, GNB1L, SCML1
